Organism: Homo sapiens
Source: Enrichr library LINCS L1000 Chem Pert
Set type: genes differentially expressed after treatment with a drug or compound
Resource: https://clue.io/

Up-regulated or higher (98):
- DMAC2 (distal membrane arm assembly component 2)
- VAPB (VAMP associated protein B and C)
- HSPH1 (heat shock protein family H (Hsp110) member 1)
- DICER1 (dicer 1, ribonuclease III)
- ARHGEF3 (Rho guanine nucleotide exchange factor 3)
- EPOR (erythropoietin receptor)
- FBXO9 (F-box protein 9)
- VWA7 (von Willebrand factor A domain containing 7)
- CCL25 (C-C motif chemokine ligand 25)
- ADCYAP1 (adenylate cyclase activating polypeptide 1)
- ERLIN1 (ER lipid raft associated 1)
- RFC2 (replication factor C subunit 2)
- ARID1A (AT-rich interaction domain 1A)
- GTSE1 (G2 and S-phase expressed 1)
- TAX1BP1 (Tax1 binding protein 1)
- HDAC6 (histone deacetylase 6)
- BSPRY (B-box and SPRY domain containing)
- CDH3 (cadherin 3)
- CA4 (carbonic anhydrase 4)
- MT1G (metallothionein 1G)
- FOXRED2 (FAD dependent oxidoreductase domain containing 2)
- CEP104 (centrosomal protein 104)
- CYP51A1 (cytochrome P450 family 51 subfamily A member 1)
- CPA4 (carboxypeptidase A4)
- ETV2 (ETS variant transcription factor 2)
- ANP32A (acidic nuclear phosphoprotein 32 family member A)
- EDA (ectodysplasin A)
- SIRT3 (sirtuin 3)
- C5 (complement C5)
- KIF17 (kinesin family member 17)
- ACTG1 (actin gamma 1)
- POLE2 (DNA polymerase epsilon 2, accessory subunit)
- CAD (carbamoyl-phosphate synthetase 2, aspartate transcarbamylase, and dihydroorotase)
- CAT (catalase)
- UBE2C (ubiquitin conjugating enzyme E2 C)
- MPC2 (mitochondrial pyruvate carrier 2)
- FSCN1 (fascin actin-bundling protein 1)
- CD40 (CD40 molecule)
- CALU (calumenin)
- AURKA (aurora kinase A)
- CBLL1 (Cbl proto-oncogene like 1)
- TRIM13 (tripartite motif containing 13)
- CTBP2 (C-terminal binding protein 2)
- PSMA7 (proteasome 20S subunit alpha 7)
- GRSF1 (G-rich RNA sequence binding factor 1)
- PTK2B (protein tyrosine kinase 2 beta)
- CRYGC (crystallin gamma C)
- CXCL11 (C-X-C motif chemokine ligand 11)
- APOOL (apolipoprotein O like)
- MAP2K2 (mitogen-activated protein kinase kinase 2)
- CRYGA (crystallin gamma A)
- NREP (neuronal regeneration related protein)
- CRYGB (crystallin gamma B)
- ADH5 (alcohol dehydrogenase 5 (class III), chi polypeptide)
- ADAM10 (ADAM metallopeptidase domain 10)
- RPA2 (replication protein A2)
- PTMA (prothymosin alpha)
- C2CD5 (C2 calcium dependent domain containing 5)
- PRKAG2 (protein kinase AMP-activated non-catalytic subunit gamma 2)
- HSD17B11 (hydroxysteroid 17-beta dehydrogenase 11)
- TAF4 (TATA-box binding protein associated factor 4)
- CORO1A (coronin 1A)
- DNMT3L (DNA methyltransferase 3 like)
- HSP90B1 (heat shock protein 90 beta family member 1)
- AKR1C2 (aldo-keto reductase family 1 member C2)
- MELK (maternal embryonic leucine zipper kinase)
- DPM2 (dolichyl-phosphate mannosyltransferase subunit 2, regulatory)
- MEIS3P1 (Meis homeobox 3 pseudogene 1)
- CD44 (CD44 molecule (IN blood group))
- HIGD1B (HIG1 hypoxia inducible domain family member 1B)
- FBXL12 (F-box and leucine rich repeat protein 12)
- CYP2R1 (cytochrome P450 family 2 subfamily R member 1)
- EI24 (EI24 autophagy associated transmembrane protein)
- ASCL1 (achaete-scute family bHLH transcription factor 1)
- EWSR1 (EWS RNA binding protein 1)
- MNAT1 (MNAT1 component of CDK activating kinase)
- HNF4G (hepatocyte nuclear factor 4 gamma)
- CASP5 (caspase 5)
- CTF1 (cardiotrophin 1)
- IGFBP1 (insulin like growth factor binding protein 1)
- NCR3 (natural cytotoxicity triggering receptor 3)
- PKP3 (plakophilin 3)
- GRID2 (glutamate ionotropic receptor delta type subunit 2)
- NRG1 (neuregulin 1)
- NPM1 (nucleophosmin 1)
- NPHP4 (nephrocystin 4)
- EMX1 (empty spiracles homeobox 1)
- MPIG6B (megakaryocyte and platelet inhibitory receptor G6b)
- ASRGL1 (asparaginase and isoaspartyl peptidase 1)
- DDX6 (DEAD-box helicase 6)
- BICD2 (BICD cargo adaptor 2)
- NOX4 (NADPH oxidase 4)
- MTMR7 (myotubularin related protein 7)
- NFKBIB (NFKB inhibitor beta)
- CFH (complement factor H)
- NBR1 (NBR1 autophagy cargo receptor)
- ZNF586 (zinc finger protein 586)
- DVL1 (dishevelled segment polarity protein 1)

Down-regulated or lower (64):
- ABCE1 (ATP binding cassette subfamily E member 1)
- ABHD5 (abhydrolase domain containing 5, lysophosphatidic acid acyltransferase)
- ACSL5 (acyl-CoA synthetase long chain family member 5)
- AHCYL2 (adenosylhomocysteinase like 2)
- AICDA (activation induced cytidine deaminase)
- ALCAM (activated leukocyte cell adhesion molecule)
- ALDH3B1 (aldehyde dehydrogenase 3 family member B1)
- APOA1 (apolipoprotein A1)
- AQP1 (aquaporin 1 (Colton blood group))
- ARHGAP33 (Rho GTPase activating protein 33)
- ARID5B (AT-rich interaction domain 5B)
- ARL3 (ARF like GTPase 3)
- ATP2A3 (ATPase sarcoplasmic/endoplasmic reticulum Ca2+ transporting 3)
- BLM (BLM RecQ like helicase)
- CAND1 (cullin associated and neddylation dissociated 1)
- CAND2 (cullin associated and neddylation dissociated 2 (putative))
- CARMIL1 (capping protein regulator and myosin 1 linker 1)
- CLEC7A (C-type lectin domain containing 7A)
- COPB2 (coat protein complex I subunit beta 2)
- CTRB2 (chymotrypsinogen B2)
- CXCR4 (C-X-C motif chemokine receptor 4)
- DDX3X (DEAD-box helicase 3 X-linked)
- DNAH6 (dynein axonemal heavy chain 6)
- EIF4EBP1 (eukaryotic translation initiation factor 4E binding protein 1)
- ELK1 (ETS transcription factor ELK1)
- FDFT1 (farnesyl-diphosphate farnesyltransferase 1)
- FH (fumarate hydratase)
- FOXM1 (forkhead box M1)
- GP2 (glycoprotein 2)
- HBB (hemoglobin subunit beta)
- HKDC1 (hexokinase domain containing 1)
- HSPA13 (heat shock protein family A (Hsp70) member 13)
- IL6ST (interleukin 6 cytokine family signal transducer)
- KCNJ16 (potassium inwardly rectifying channel subfamily J member 16)
- KCNK7 (potassium two pore domain channel subfamily K member 7)
- KDELR2 (KDEL endoplasmic reticulum protein retention receptor 2)
- KRT31 (keratin 31)
- KRT85 (keratin 85)
- LDB3 (LIM domain binding 3)
- MAPKAPK2 (MAPK activated protein kinase 2)
- MTFR1 (mitochondrial fission regulator 1)
- NUP37 (nucleoporin 37)
- NUS1P3 (NUS1 pseudogene 3)
- OR2W1 (olfactory receptor family 2 subfamily W member 1)
- P2RY14 (purinergic receptor P2Y14)
- P2RY2 (purinergic receptor P2Y2)
- PAK6 (p21 (RAC1) activated kinase 6)
- POP4 (POP4 ribonuclease P/MRP subunit)
- PPWD1 (peptidylprolyl isomerase domain and WD repeat containing 1)
- PRPF18 (pre-mRNA processing factor 18)
- PSMG1 (proteasome assembly chaperone 1)
- RAC2 (Rac family small GTPase 2)
- RBCK1 (RANBP2-type and C3HC4-type zinc finger containing 1)
- RECK (reversion inducing cysteine rich protein with kazal motifs)
- RNH1 (ribonuclease/angiogenin inhibitor 1)
- SH3BP5 (SH3 domain binding protein 5)
- SKIC2 (SKI2 subunit of superkiller complex)
- SLC26A1 (solute carrier family 26 member 1)
- TALDO1 (transaldolase 1)
- TIMM9 (translocase of inner mitochondrial membrane 9)
- TLE1 (TLE family member 1, transcriptional corepressor)
- TMT1A (thiol methyltransferase 1A)
- TP53BP1 (tumor protein p53 binding protein 1)
- ZNF148 (zinc finger protein 148)

Gene set: CPC014 HA1E 6H-ei-346-10.0
